Organism: Homo sapiens
Source: DSigDB
Evidence: expression signature from Connectivity Map microarrays

Down in HL60 cells (1):
ATP2C1

Up in HL60 cells (6):
ABO, DMP1, EEA1, NAG18, POLH, PTGER3

Up in PC3 cells (2):
CXCL6, LINC00273

Compound: amrinone
